Organism: Homo sapiens
Source: Enrichr library LINCS L1000 Chem Pert
Set type: genes differentially expressed after treatment with a drug or compound
Resource: https://clue.io/

Up-regulated or higher (35):
- SSTR3 (somatostatin receptor 3)
- CD8A (CD8 subunit alpha)
- NOC2L (NOC2 like nucleolar associated transcriptional repressor)
- SYNGR3 (synaptogyrin 3)
- CAPZA2 (capping actin protein of muscle Z-line subunit alpha 2)
- PTK2B (protein tyrosine kinase 2 beta)
- FKBP4 (FKBP prolyl isomerase 4)
- GDI2 (GDP dissociation inhibitor 2)
- PAPPA2 (pappalysin 2)
- TMEM258 (transmembrane protein 258)
- ALDOB (aldolase, fructose-bisphosphate B)
- GPR22 (G protein-coupled receptor 22)
- AMT (aminomethyltransferase)
- RPAP1 (RNA polymerase II associated protein 1)
- KCND3 (potassium voltage-gated channel subfamily D member 3)
- PLXNA1 (plexin A1)
- CASKIN2 (CASK interacting protein 2)
- ERGIC3 (ERGIC and golgi 3)
- AGRN (agrin)
- SH3BP5 (SH3 domain binding protein 5)
- METTL4 (methyltransferase 4, N6-adenosine)
- POLD4 (DNA polymerase delta 4, accessory subunit)
- CNPPD1 (cyclin Pas1/PHO80 domain containing 1)
- AMZ2 (archaelysin family metallopeptidase 2)
- SMC1A (structural maintenance of chromosomes 1A)
- ANKRD12 (ankyrin repeat domain 12)
- EDA2R (ectodysplasin A2 receptor)
- B3GALT1 (beta-1,3-galactosyltransferase 1)
- HADHA (hydroxyacyl-CoA dehydrogenase trifunctional multienzyme complex subunit alpha)
- CLN3 (CLN3 lysosomal/endosomal transmembrane protein, battenin)
- USP14 (ubiquitin specific peptidase 14)
- EP300 (EP300 lysine acetyltransferase)
- APEH (acylaminoacyl-peptide hydrolase)
- BNC2 (basonuclin zinc finger protein 2)
- CDHR1 (cadherin related family member 1)

Down-regulated or lower (12):
- NOS3 (nitric oxide synthase 3)
- ADGRG1 (adhesion G protein-coupled receptor G1)
- NRIP3 (nuclear receptor interacting protein 3)
- FTSJ1 (FtsJ RNA 2'-O-methyltransferase 1)
- ADM (adrenomedullin)
- TM4SF1 (transmembrane 4 L six family member 1)
- CLCNKB (chloride voltage-gated channel Kb)
- HUNK (hormonally up-regulated Neu-associated kinase)
- PTMA (prothymosin alpha)
- ERBB3 (erb-b2 receptor tyrosine kinase 3)
- ZNF821 (zinc finger protein 821)
- LRPAP1 (LDL receptor related protein associated protein 1)

Set: CPC008 HT29 6H-ncgc00182388-01-10.0
